# chlorcyclizine-4367

Organism: Homo sapiens
Source: Enrichr library Old CMAP
Set type: genes differentially expressed after treatment with a drug or compound
Resource: http://www.broadinstitute.org/cmap/

Up-regulated or higher (100):
AKAP13, ATF3, BAZ1B, BST2, CCL21, CCL5, CDK18, CHAC1, CLCA1, COL6A1, COL8A1, CTNS, CXCL8, CYTH1, DDIT3, DDX60, DIO2, DSG1, EDNRA, EFEMP2, EGFL6, EGR1, EGR2, EMCN, FAM153A,
FLNC, FOS, FOXO4, FRAS1, FZD9, GABARAPL1, GEM, GNG13, GNRHR, GPLD1, HERC5, HFE, HLCS, IFI27, IFI6, IFIT1, IFIT2, IFIT3, IFITM1, IFNA16, INHBE, IRF9, ISG15, JUND, KCNMA1,
KDM5D, KLK13, KPNA5, LGALS8, LRRFIP1, MAFF, MAPK7, MGAT3, MLXIP, MST1, MXD4, NEIL1, NHERF2, NPY4R, NR4A1, NT5M, NUPR1, OAS1, OASL, P2RY4, PAX5, PLCH2, PLEK, PML, PPP1R15A,
PRB4, PYHIN1, RASAL2, RELB, RIGI, RMND5A, RNASE2, ROBO4, SERHL2, SHFL, SLC43A3, SLC7A8, SNRNP200, SP110, SPOCK2, TNFAIP3, TNFRSF10C, TNFRSF11B, TRIM36, TRIM38, ZEB1, ZFP36L1, ZNF407, ZNF44, ZXDB

Down-regulated or lower (100):
KIF13A, CLGN, C1orf105, POMT2, AGL, AKR1C2, ZNF492, SKI, XYLT1, NDE1, LRRC61, C1orf56, COPZ2, CORO7, CAMTA2, INKA2, LTBP2, FOXC1, BRINP3, FSTL1, H2AC13, GNA14, RNF43, DYRK3, LOC100288939,
PADI2, STIMATE, ABCA7, CSTA, CRYBG3, NT5C, ZNF804A, SLC8B1, KDM8, GPR157, ZNF137P, IREB2, IFNAR1, LOC150759, ZBTB6, BIRC7, FBXO31, YIF1B, KIF18B, NOL12, GPR143, TMSB15B, KRT16, PACS1, AKAP12,
CCNO, DNAJC28, SLC25A23, SERPINB5, PCDHA6, HOXC11, GSTCD, GUSBP3, NPFFR1, ZNF106, POLR1HASP, SETD1B, CDC42EP1, RNF208, GLB1L, HPS6, MCC, CGA, RAB3IL1, ETV6, ZNF37BP, ZNF350, MAP3K1, CATSPERZ, HDAC7,
LOC100288007, TNNT1, ACTL8, SAYSD1, IQSEC2, ARHGAP11A, DGKE, MUL1, FKRP, NLRX1, PAIP2B, C6orf47, LIN7B, ZDHHC11, UCN, UGGT2, CA11, PRKX, S100A7, POM121, CNTFR, HEY2, RNF125, TMUB2, LOC171220
